Organism: Rattus norvegicus
Source: Enrichr library TG GATES 2020
Set type: genes differentially expressed in rat or human cells and tissues after a compound
Resource: https://toxico.nibiohn.go.jp/english/

Genes (445):
Slc46a1, Lilra5, Cdkn2c, Gngt2, Glipr1, Btg2, Gas6, LOC100909739, Ildr2, Fzd4, Mdp1, Ripk3, Siglecf, Echdc1, Tpcn2, Ugt2b34l1, Irf1, Rnpepl1, Onecut2, Gckr, Efna5, Ptpro, Naprt, Plscr1, Slc16a10,
Hdac2, Enc1, Apoa4, Nectin2, Bmf, Arhgap26, Comp, Hpgds, Inhbe, Psmb10, Acyp2, Mtmr7, Ppp2r1b, S100a9, Comtd1, Rbp7, Cbll1, Dgkq, Gcnt2, Trim2, Ahctf1, Acat2, Dynlt2b, Pfkp, Plscr2,
Pbk, Sfmbt2, Lpxn, Nfib, Cdk1, Slc15a3, Fgl1, Angptl4, Klrg1, Atp8a1, Nmi, LOC102550606, Otub2, Il7, Mup4l1, Fabp7, Heatr4, LOC102549203, Lrg1, Pou6f1, Gpx2, Gpr68, Pmepa1, Klhl25, Lgals3bp,
Mbp, Gjd3, Bmpr2, Slc17a1, Ptpn4, Adh1c, Eci1, GM13377, Tspan13, Tmem97, Esm1, Ppia, Pheta1, Zfp292, Prkcz, Mgll, Dipk2a, Ly86, Asns, Onecut1, Trappc3, Kcnj15, Brd4, Kat2b, Esr1,
Abcc8, Mro, Atrn, Hddc3, Cxcl1, Phtf1, Pla1a, R3hdm2, Rbpj, Cyb5b, Msn, Atp2b2, Clk4, C2h4orf46, Plcxd2, Il1rn, Nuf2, Aldh1b1, Cd99l2, Cxcl12, Zfp36l2, Cmya5, Rgs16, Slc3a1, Pycard,
Smtnl2, Rbfox2, Stbd1, Stat3, Erbin, Pklr, Egr1, Fmo1, Cebpd, Yars1, Mki67, Thbd, Zdhhc2, Il33, Slc39a4, Slc25a15, Crym, Map7d1, Pld4, Ctps2, Kif20a, Tapbp, N4bp2, Lcn2, Castor2,
Ethe1, Mat2a, S100a6, Ms4a6a, Tat, Wfdc21, Slc22a23, Lcp2, Zfhx4, Fcgr3a, Cib2, Ldhd, Ugp2, Tra2a, Golga4, Fitm2, Ifi35, Cyp2f4, Serpina4, Gramd2b, Adgrl1, Rasgrp2, Tspan8, Yars2, Fgfr3,
Mturn, Ctla2a, Cyrib, Slco1a6, Atp2a2, Elovl2, Abracl, Plpp2, Nrep, Ctss, Slc23a2, Eva1a, Cyba, Inhba, Lcmt1, Ptgr1, Fcer1g, Adgrv1, LOC501038, Igsf6, Phf19, Tnfrsf9, Atxn1l, Pnisr, Pla2g2d,
Ccna2, Zfp933, Lmo7, Pafah1b1, Kifc2, Pcdh18, Son, Spin2b, Ccl21, Nox4, Cav2, G0s2, Rnd2, Cmtm6, Cldn10, Serpinb1a, Caprin2, Psph, Ugt2b34, Adamtsl4, Pcolce, Gpnmb, Arl6, Arhgap30, Cyp2t1,
Pde4b, Sorl1, Cela1, Pfkfb1, Prkab1, Msra, Kynu, Cxadr, Me3, Adipor2, Cops9, Nr0b2, Napsa, Fmo3, Aif1, Nqo1, Paqr9, Ptprf, Tob2, Hao2, Hacl1, Obp3, C1qb, Igg-2a, Epm2aip1,
Zscan5b, Sirpa, Chmp1b, Tmem176b, Lbp, Cd93, Bcl3, Gsta3, Spc25, Ddc, Smim22, Lox, Omd, Orm1, Rora, Rnf144a, Epb41l4a, Dennd2a, Ube2l6, Crot, Eml4, Ltbp4, Iqgap1, Shf, Igfals, Ier3,
C2cd2, Ltbp1, Ly96, Cgn, Arhgap25, Socs3, Lurap1l, Otulinl, Nr3c1, Cpap, Ube2g2, Mt2, Pm20d2, Anxa3, Alcam, Ptpdc1, Tut4, Spsb4, C1qc, Kif13a, Sesn2, Steap3, Cd53, Got1, Hmox1,
Bptf, Pdk4, IGHM, Capg, Gulo, Myo1d, Jak3, Timp1, Smc6, Crem, Il18bp, Fnip1, Znrf1, Cdc20, Kng2, Prxl2b, Fmo5, Clec4a3, Cd163, Tm7sf2, Prune2, Cndp1, Clec4f, Il1b, Ptprc,
Cyp1a2, Fcgr1a, Tmem176a, Slc25a24, Cd5l, Stimate, Cd200r1l, Prkar2a, Apol7a, Rpia, Prr5, Arpc1b, Ifrd1, Cklf, Acmsd, Lgals3, Tlr8, Nim1k, Cdkn3, Als2cl, Adh7, Junb, Abcc6, Cyp2u1, Rtf1,
Elapor1, Isg15, Unc5cl, Tmem144, Cybb, Adgre1, Tfrc, Per2, Ppp2r2a, Paqr7, S100a8, Slbp, Anks4b, S100a4, Hsdl2, Cdc50b, Akr1c1, Plpp3, Cemip, Tnfrsf1a, Aldh5a1, Dusp6, Ifi44l, Pabpc1l2a, Arsl,
Cdip1, Atosa, Srek1, Gprasp2, Zdhhc23, Ect2, Itpr1, Cimap1b, Resp18, Akr1d1, Cd38, Pik3c2g, Tyrobp, C1qa, Spic, Spink1, Cpd, Aspm, Nr1h4, Hectd1, Clec14a, Irs3, Ptgs1, Fgr, Fdft1,
Gpbp1, Prkcb, Ccar1, Csf1, Nfx1, Tent5c, Ncor1, Mertk, Efna1, IFI211, LOC100912041, Igll2, Fbxw7, Rcan1, Slc4a4, BCL2A1A, Ppp1r3b, Fndc4, Cd68, Dsc2, Cxxc1, Fam89a, Pla2g4a, Ifit2, Cebpz,
Gga2, Unc93b1, Rdh5, Zfp354a, Plin3, Arl6ip1, Slc27a5, Cyp8b1, Fat1, Abcg1, Stac3, Gnat3, Tifab, Rcan2, Tnfaip2, Plau, Map3k8, Ifitm1, Folr2

Gene set: 28d PEN
